Set: LJP005 SKBR3 3H-WZ-3105-0.37
Species: Homo sapiens
Database: Enrichr library LINCS L1000 Chem Pert
Set type: genes differentially expressed after treatment with a drug or compound
Resource: https://clue.io/

Up-regulated or higher (52):
- ADCY1 (adenylate cyclase 1)
- ADD3 (adducin 3)
- AGL (amylo-alpha-1,6-glucosidase and 4-alpha-glucanotransferase)
- ALDH1A3 (aldehyde dehydrogenase 1 family member A3)
- C7 (complement C7)
- CDK5R1 (cyclin dependent kinase 5 regulatory subunit 1)
- CHL1 (cell adhesion molecule L1 like)
- COL10A1 (collagen type X alpha 1 chain)
- COL11A1 (collagen type XI alpha 1 chain)
- COMP (cartilage oligomeric matrix protein)
- CSTA (cystatin A)
- CYBA (cytochrome b-245 alpha chain)
- DCN (decorin)
- F8 (coagulation factor VIII)
- FGFR3 (fibroblast growth factor receptor 3)
- FOLR1 (folate receptor alpha)
- GATM (glycine amidinotransferase)
- H1-2 (H1.2 linker histone, cluster member)
- HMGA2 (high mobility group AT-hook 2)
- HOPX (HOP homeobox)
- HOXB2 (homeobox B2)
- ICAM1 (intercellular adhesion molecule 1)
- ICAM3 (intercellular adhesion molecule 3)
- ID2 (inhibitor of DNA binding 2)
- IER3 (immediate early response 3)
- IL6 (interleukin 6)
- ITM2A (integral membrane protein 2A)
- KRT19 (keratin 19)
- LSM4 (LSM4 homolog, U6 small nuclear RNA and mRNA degradation associated)
- LTBP2 (latent transforming growth factor beta binding protein 2)
- MT1M (metallothionein 1M)
- MXRA5 (matrix remodeling associated 5)
- NDRG2 (NDRG family member 2)
- PDGFRA (platelet derived growth factor receptor alpha)
- PLAT (plasminogen activator, tissue type)
- PRAME (PRAME nuclear receptor transcriptional regulator)
- RAC2 (Rac family small GTPase 2)
- S100A2 (S100 calcium binding protein A2)
- SCYL3 (SCY1 like pseudokinase 3)
- SERPINA5 (serpin family A member 5)
- SERPINE2 (serpin family E member 2)
- SNX10 (sorting nexin 10)
- SPON1 (spondin 1)
- SPP1 (secreted phosphoprotein 1)
- SRPX (sushi repeat containing protein X-linked)
- SULT1C2 (sulfotransferase family 1C member 2)
- THBS2 (thrombospondin 2)
- TNNT1 (troponin T1, slow skeletal type)
- TSKU (tsukushi, small leucine rich proteoglycan)
- UGT2B15 (UDP glucuronosyltransferase family 2 member B15)
- UGT2B28 (UDP glucuronosyltransferase family 2 member B28)
- WFDC2 (WAP four-disulfide core domain 2)

Down-regulated or lower (30):
- ADM (adrenomedullin)
- ARID4B (AT-rich interaction domain 4B)
- BASP1 (brain abundant membrane attached signal protein 1)
- CCNF (cyclin F)
- CDC25A (cell division cycle 25A)
- CDC25B (cell division cycle 25B)
- CDH17 (cadherin 17)
- CDKN1B (cyclin dependent kinase inhibitor 1B)
- CEACAM5 (CEA cell adhesion molecule 5)
- CEBPB (CCAAT enhancer binding protein beta)
- CHIC2 (cysteine rich hydrophobic domain 2)
- CSNK1D (casein kinase 1 delta)
- DNAJB1 (DnaJ heat shock protein family (Hsp40) member B1)
- H1-0 (H1.0 linker histone)
- IRS2 (insulin receptor substrate 2)
- JMJD6 (jumonji domain containing 6, arginine demethylase and lysine hydroxylase)
- MYC (MYC proto-oncogene, bHLH transcription factor)
- NUP62 (nucleoporin 62)
- PER2 (period circadian regulator 2)
- RAD23B (RAD23 nucleotide excision repair protein B)
- RELB (RELB proto-oncogene, NF-kB subunit)
- RIN2 (Ras and Rab interactor 2)
- SLC30A1 (solute carrier family 30 member 1)
- SPINK1 (serine peptidase inhibitor Kazal type 1)
- TGFBI (transforming growth factor beta induced)
- TIPARP (TCDD inducible poly(ADP-ribose) polymerase)
- TLE1 (TLE family member 1, transcriptional corepressor)
- TMC5 (transmembrane channel like 5)
- WEE1 (WEE1 G2 checkpoint kinase)
- ZFP36L2 (ZFP36 like 2 zinc finger CCCH-type)
